# CRCGN014_HEPG2_3H:I20

Organism: Homo sapiens
Source: Harmonizome dataset Carcinogenome Chemical Perturbation Carcinogenicity Signatures
Set type: small molecule perturbation
Association: gene-small molecule perturbation associations by differential expression of gene following small molecule perturbation
Measurement: gene expression by L1000 assay

isoniazid 40.2 um perturbation at 3 h in HEPG2 (Carcinogenome)

Increased expression (17):
- NUDT9 (nudix hydrolase 9)
- TIAM1 (TIAM Rac1 associated GEF 1)
- LCN2 (lipocalin 2)
- CAPN1 (calpain 1)
- MYLK (myosin light chain kinase)
- PPARG (peroxisome proliferator activated receptor gamma)
- CLPX (caseinolytic mitochondrial matrix peptidase chaperone subunit X)
- DYRK3 (dual specificity tyrosine phosphorylation regulated kinase 3)
- P4HTM (prolyl 4-hydroxylase, transmembrane)
- KLHL21 (kelch like family member 21)
- IKZF1 (IKAROS family zinc finger 1)
- SKIC2 (SKI2 subunit of superkiller complex)
- GPER1 (G protein-coupled estrogen receptor 1)
- KLHL9 (kelch like family member 9)
- GSTZ1 (glutathione S-transferase zeta 1)
- CDK19 (cyclin dependent kinase 19)
- ZBTB18 (zinc finger and BTB domain containing 18)

Decreased expression (14):
IARS2, CCNB2, MAPK13, UGDH, OXA1L, NT5DC2, GNAS, LDHD, FGFR4, DERA, CAB39, ERBB2, EIF5, ST6GALNAC2
